# PQBP1

Organism: Homo sapiens
Source: CM4AI KOLF21J CRISPRi Gene Perturbation Atlas, Harmonizome

Up-regulated genes (303):
ABCA8, ACP1, ADAM18, ADAMTSL5, ADRB3, ADTRP, AICDA, AK3, AKR7A3, ALPK2, ANKK1, ANKRD30B, ANKRD63, AQP6, AQR, ARG1, ARL4A, ARL5C, ARMH1, ASCL3, ASTN2, ATF6B, ATP6V1E2, B3GALT1, B3GNT4,
BAIAP2, BBS10, BCAN, BMP3, C11orf16, C11orf96, C13orf46, C16orf78, C17orf78, C20orf144, C6, C7orf78, CALD1, CALHM1, CAMK2A, CASP8AP2, CCDC183, CCDC71, CCNI, CD28, CDH17, CDH18, CDK5R2, CELA2B, CEP164,
CER1, CES2, CFAP73, CFP, CHRND, CLDN16, CLEC14A, CLIC6, CNTFR, COL15A1, COX7B2, COXFA4L3, CRH, CTNNBIP1, CTRL, CTSF, CYFIP2, CYP26A1, CYP3A4, DDIT4L, DEFB109B, DGAT2L6, DNAJC5B, DPEP2, EHMT2,
ELOVL3, ERICH6B, ERVV-2, ESAM, ESPNL, ESR1, ETV2, FAM237A, FBXO40, FBXW8, FCRLB, FGF18, FOXP3, FRZB, GALNT17, GDF3, GDF9, GDPGP1, GGN, GLIS2, GLTP, GM2A, GPC6, GPR179, GRAPL,
GREM1, GRIA1, GRIN1, GRINA, GRK1, GSTT2, H1-6, H3-7, HAND1, HAO2, HBG2, HCRTR2, HHLA1, HIF1A, HLA-DQA1, HLA-DQB1, HOPX, HPD, HSPB2, HTN1, HTRA4, ICAM2, IDO2, IL37, IRF2BP1,
ITGAM, IZUMO4, KCNA3, KCNK9, KCNRG, KLF12, KLF17, LANCL3, LBP, LCNL1, LCT, LHPP, LMX1B, LOC112694756, LOC124900192, LRRC10B, LRRC73, LRRK2, LRRTM3, LY6G5C, LY6H, MAB21L4, MATCAP2, MBLAC1, MC5R,
MEF2A, MEIG1, MICAL1, MLH1, MS4A4E, MS4A8, MST1R, MTM1, MYCBP2, MYH13, MYOM3, MYZAP, NANOG, NAT2, NCBP2L, NEU4, NISCH, NKX6-3, NLRP7, NPFF, NPM2, NPY2R, NRDC, NSDHL, NTRK1,
NUP50, NWD1, NXPE1, OIT3, OR13G1, OR2T8, OR5V1, PAF1, PARP3, PARP8, PCDH11X, PCDH12, PCDH8, PCDHA13, PCDHB10, PCDHB6, PCDHGA7, PCSK1N, PDCL, PDLIM7, PDZD2, PHOSPHO1, PHTF1, PIGN, PLEKHG7,
PLPP4, PLPP5, PODN, PPBP, PPM1N, PPP1R10, PPP1R3E, PRAC1, PRDM16, PRH2, PRMT2, PRSS57, PSD2, PSG5, PSORS1C1, PTH, PTPRD, QRFP, QTMAN, RAB30, RALGPS1, RB1, RBBP8NL, RBM41, RGL1,
RGS11, RGS7, RHEX, RLN1, RNASE7, RPUSD1, RRP1B, RSPH10B2, RTN2, SBSN, SERPINA5, SEZ6L, SFTPB, SH2D4B, SIM2, SIX1, SLC16A6, SLC17A3, SLC22A16, SLC22A9, SLC23A3, SLC25A34, SLC31A2, SLC35D4, SLC6A18,
SLC7A9, SLC8A3, SLCO2B1, SLITRK1, SMPD3, SMU1, SNRPB2, SP6, SPACA3, SPINK9, SPMAP1, SPNS3, SPON2, SREK1, SSB, STARD6, SUGCT, SYNE3, SYPL2, TACSTD2, TBC1D26, TBX10, TCHH, TCN1, TDRD5,
TEKT5, TF, TGFB3, TGM6, TIPE2, TM4SF20, TMEM151A, TMEM169, TMEM217, TMIE, TNFAIP3, TNNT1, TRPC5OS, TRPV5, TSFM, TUBB1, TYRO3, UNC93A, UTS2R, VAMP4, VIT, VSX2, WFDC10A, XKR4, ZIC2,
ZMAT4, ZNF362, ZP2
